Set: Ritonavir_COLO 205
Species: Homo sapiens
Database: Harmonizome dataset Tahoe Therapeutics Tahoe 100M Perturbation Atlas
Description: Ritonavir perturbation in COLO 205 cell line (Tahoe Therapeutics)
Set type: drug perturbation
Association: gene-drug perturbation associations by differential expression of gene following drug perturbation
Measurement: gene expression by RNA-seq

Increased expression (100):
LMO7, RIGI, STS, EXT1, GMDS, NFAT5, CYP3A5, EPSTI1, INTS6, ANXA2, HCN1, RNF213, SP100, SMAD3, PARP14, ETV6, IFIT2, RSAD2, SYNE2, NPSR1, CATSPERB, TSHZ2, GCLC, MSI2, VCL,
SQSTM1, IFIT3, IGFBP3, CTNNA1, TOX3, ANKRD10, DNAJC15, MX2, LAMA4, AKAP13, DDX60, ARHGAP26, EPB41L1, PLSCR1, ERBIN, VMP1, TM4SF19, LPP, BAIAP2L1, VPS37B, XAF1, MAML2, CTBP2, MACC1, MX1,
SIPA1L1, SIPA1L2, SAMD9, SPATA13, DDX60L, PRSS3, CEMIP, TRIO, GULP1, ERN1, HNRNPU, TMC5, IGF1R, MAP3K5, SLC12A2, TMTC2, NCOA7, ARIH1, PLSCR2, MYH14, OAS2, EFNA5, INPP4B, APP, ATP10B,
TNFRSF21, PITPNC1, ZHX2, IFIT1, ZBTB20, SEMA4B, TMEM65, SLK, OAS3, ARHGEF38, RABGAP1L, SPAG9, RBM47, CUX1, MUC20, LRCH1, NT5C3A, ABCA1, NT5C2, TSC22D1, GTF2IRD1, UBAP2, ACSL4, FHIT, STAT1

Decreased expression (100):
- HSP90B1 (heat shock protein 90 beta family member 1)
- B2M (beta-2-microglobulin)
- NDRG1 (N-myc downstream regulated 1)
- PDIA3 (protein disulfide isomerase family A member 3)
- MBNL2 (muscleblind like splicing regulator 2)
- DNAJC3 (DnaJ heat shock protein family (Hsp40) member C3)
- P4HB (prolyl 4-hydroxylase subunit beta)
- UBR2 (ubiquitin protein ligase E3 component n-recognin 2)
- GOLGB1 (golgin B1)
- GAPDH (glyceraldehyde-3-phosphate dehydrogenase)
- DSCAM (DS cell adhesion molecule)
- HSPA5 (heat shock protein family A (Hsp70) member 5)
- GFPT1 (glutamine--fructose-6-phosphate transaminase 1)
- BTBD9 (BTB domain containing 9)
- BCLAF1 (BCL2 associated transcription factor 1)
- P4HA1 (prolyl 4-hydroxylase subunit alpha 1)
- CCNL1 (cyclin L1)
- RUNX1 (RUNX family transcription factor 1)
- EIF1 (eukaryotic translation initiation factor 1)
- ELF3 (E74 like ETS transcription factor 3)
- RPS6 (ribosomal protein S6)
- TOP2A (DNA topoisomerase II alpha)
- PABPC1 (poly(A) binding protein cytoplasmic 1)
- ZMYM2 (zinc finger MYM-type containing 2)
- ARGLU1 (arginine and glutamate rich 1)
- PTBP3 (polypyrimidine tract binding protein 3)
- GOLGA4 (golgin A4)
- NCKAP5 (NCK associated protein 5)
- NRIP1 (nuclear receptor interacting protein 1)
- DIAPH3 (diaphanous related formin 3)
- AKAP9 (A-kinase anchoring protein 9)
- CLTC (clathrin heavy chain)
- IFNGR1 (interferon gamma receptor 1)
- ANKHD1 (ankyrin repeat and KH domain containing 1)
- AHI1 (Abelson helper integration site 1)
- SBF2 (SET binding factor 2)
- RHOBTB3 (Rho related BTB domain containing 3)
- ERRFI1 (ERBB receptor feedback inhibitor 1)
- NCOR1 (nuclear receptor corepressor 1)
- RBM26 (RNA binding motif protein 26)
- ARID4B (AT-rich interaction domain 4B)
- PTEN (phosphatase and tensin homolog)
- N4BP2L2 (NEDD4 binding protein 2 like 2)
- SREBF2 (sterol regulatory element binding transcription factor 2)
- PHC3 (polyhomeotic homolog 3)
- ZDHHC20 (zDHHC palmitoyltransferase 20)
- MEIS2 (Meis homeobox 2)
- UBC (ubiquitin C)
- RNF43 (ring finger protein 43)
- NUCB2 (nucleobindin 2)
- EHF (ETS homologous factor)
- MKI67 (marker of proliferation Ki-67)
- KMT2E (lysine methyltransferase 2E (inactive))
- HM13 (histocompatibility minor 13)
- CPEB4 (cytoplasmic polyadenylation element binding protein 4)
- OARD1 (O-acyl-ADP-ribose deacylase 1)
- DSTN (destrin, actin depolymerizing factor)
- SEC24D (SEC24 homolog D, COPII component)
- THOC2 (THO complex subunit 2)
- IFI27 (interferon alpha inducible protein 27)
- BPTF (bromodomain PHD finger transcription factor)
- UFM1 (ubiquitin fold modifier 1)
- ZMYND8 (zinc finger MYND-type containing 8)
- PIK3C2A (phosphatidylinositol-4-phosphate 3-kinase catalytic subunit type 2 alpha)
- FNDC3A (fibronectin type III domain containing 3A)
- FHIP1A (FHF complex subunit HOOK interacting protein 1A)
- LUC7L3 (LUC7 like 3 pre-mRNA splicing factor)
- PKM (pyruvate kinase M1/2)
- CMIP (c-Maf inducing protein)
- TM9SF2 (transmembrane 9 superfamily member 2)
- HIVEP3 (HIVEP zinc finger 3)
- CALU (calumenin)
- TTC3 (tetratricopeptide repeat domain 3)
- TMEM51 (transmembrane protein 51)
- RBCK1 (RANBP2-type and C3HC4-type zinc finger containing 1)
- IRF1 (interferon regulatory factor 1)
- DHRS3 (dehydrogenase/reductase 3)
- CALR (calreticulin)
- BRD4 (bromodomain containing 4)
- RPL23 (ribosomal protein L23)
- ZFP36L1 (ZFP36 like 1 zinc finger CCCH-type)
- WDR45B (WD repeat domain 45B)
- RNF145 (ring finger protein 145)
- VEGFA (vascular endothelial growth factor A)
- TRAM1 (translocation associated membrane protein 1)
- ADAR (adenosine deaminase RNA specific)
- RAB1A (RAB1A, member RAS oncogene family)
- TENT2 (terminal nucleotidyltransferase 2)
- RB1CC1 (RB1 inducible coiled-coil 1)
- ACBD3 (acyl-CoA binding domain containing 3)
- RBM39 (RNA binding motif protein 39)
- ATP11B (ATPase phospholipid transporting 11B (putative))
- UBR1 (ubiquitin protein ligase E3 component n-recognin 1)
- EPB41 (erythrocyte membrane protein band 4.1)
- SEL1L (SEL1L adaptor subunit of SYVN1 ubiquitin ligase)
- FNIP1 (folliculin interacting protein 1)
- CENPF (centromere protein F)
- ESRP1 (epithelial splicing regulatory protein 1)
- USP3 (ubiquitin specific peptidase 3)
- AP3B1 (adaptor related protein complex 3 subunit beta 1)
